Gene set: BE-24-LQ28_0.01uM
Species: Homo sapiens
Database: Harmonizome dataset NIBR DRUG-seq U2OS MoA Box Gene Expression Profiles
Description: Dose=0.01uM (Novartis)
Set type: drug perturbation
Association: gene-drug perturbation associations by differential expression of gene following drug perturbation
Measurement: gene expression by RNA-seq

Increased expression (15):
- PPDPF (pancreatic progenitor cell differentiation and proliferation factor)
- RHOG (ras homolog family member G)
- SH2D4B (SH2 domain containing 4B)
- COPZ1 (coat protein complex I subunit zeta 1)
- MYL2 (myosin light chain 2)
- PITX1 (paired like homeodomain 1)
- RPL31 (ribosomal protein L31)
- TNNT1 (troponin T1, slow skeletal type)
- PGP (phosphoglycolate phosphatase)
- MORF4L2 (mortality factor 4 like 2)
- GRINA (glutamate ionotropic receptor NMDA type subunit associated protein 1)
- PHPT1 (phosphohistidine phosphatase 1)
- ADRM1 (ADRM1 26S proteasome ubiquitin receptor)
- MYL12B (myosin light chain 12B)
- SLC16A9 (solute carrier family 16 member 9)

Decreased expression (6):
RRAGA, FAM81A, JPT1, RFX1, ANAPC11, TCEAL8
